# GSE158834 7 V 5 PALMITIC ACID HUMAN

Organism: Homo sapiens
Source: Enrichr library RummaGEO DrugPerturbations 2025
Set type: genes differentially expressed after treatment with a drug or compound
Resource: https://rummageo.com/

Up-regulated or higher (625):
PIK3AP1, MGRN1, SAAL1, PROSER3, TRAF6, ZNF619, TPD52L1, RASSF3, MRPL58, DFFA, ZNF223, DHX16, RINT1, SELENOH, OGFOD3, CREBL2, STK10, CCT7, ADAM22, ZNF276, FA2H, VPS54, TASOR, MORC2, ITGA5,
PIP5K1C, TIMP2, CDK12, UBE2Z, CUL1, ABCC5, PIK3C2B, SRSF2, GNG10, PGGHG, ARPIN-AP3S2, BICD2, USB1, BACE2, LONP2, SEC16A, IGF2BP3, LY6E, MEGF8, TUBB, KIF20A, ZNF664, CLCN4, WNK2, MOB3A,
KCTD20, VANGL2, NDUFA5, GALNT6, MICOS13, RASL10B, DYNLL1, ZMYM1, RANGAP1, BCKDK, TRIP11, BCORL1, MAP3K10, LHFPL2, DDX1, ZNF569, ARMCX5, KIAA0586, GTPBP3, MRFAP1, CACTIN, SYCP2, MRPL9, SPRED1, ECT2,
IQGAP3, PSMD2, CC2D2A, TSLIG3A, RAI2, SAR1B, AGK, DNASE1L1, UBA3, MARVELD1, MARCHF5, PSMD3, CADM4, PSME3, NDC1, SLC35B4, SELENOF, KAT14, AUP1, RAB27B, SLC25A24, MAPRE2, RNF128, CCDC22, MRPS33,
ADGRL3, TXNRD2, SAPCD2, QPRT, ACAD8, BRD3OS, TOMM5, ZNF780B, PUS7L, CALM1, LAMA4, TRAF3IP2, CENPS-CORT, DNAJC15, BDH2, ZBTB39, JTB, ZWINT, PSMD10, JUP, GOLGA2, VPS51, NEU3, TMEM67, MEN1,
VCAN, MRPL40, ZNF212, HIPK2, MRPL35, SUCLG1, ZNF22, ZNF879, GALNT17, KDELR2, NSFL1C, RIMS4, HNRNPM, AGPAT3, PIKFYVE, ATP2B4, TP53BP1, CLSTN1, ITSN1, LRRK1, NEDD4, MPLKIP, PGBD1, TMEM242, PPIP5K1,
FCSK, NUCKS1, HDDC3, AGPS, CBL, ZNF589, MRPL46, ZER1, PON2, KIF3C, WDR75, DUS1L, FITM2, MPZL2, ERCC1, H2AZ2, B4GAT1, FASTKD1, ITSN2, MLEC, BAK1, HAX1, UQCC3, HNRNPH3, LDLRAD3,
CMTM3, PSME4, PEX3, SLC37A3, GSPT1, MGAT4B, LMX1B, ATP13A2, SNAPIN, FAM120A, SEPTIN8, MT2A, CEP57L1, MCF2L, STIP1, CEMIP2, DNMT3B, COQ10A, GALM, C17orf75, UTP3, IFTAP, ZNF234, NT5C1A, MACROH2A1,
KIF20B, NSMCE4A, DPH1, ANXA11, CTNNB1, TFCP2L1, TMOD2, SSBP4, ITGAV, ATP5MF, ADGRA3, NIN, PHKB, SMG8, MIPEP, RTL8B, PHF6, NECTIN2, PTGR1, GLB1L2, TRIM52, DNAJC18, DLG5, ZNF429, BUB1B,
COQ5, ARID2, SNX19, VARS1, CTPS1, COG2, ZNF518A, TRIM14, CTSV, ZIK1, SH3BGRL2, KCNH8, XK, APH1B, TCHP, VDAC1, ZNF404, NACC2, MRPS26, TEX261, TMED1, GSDME, RBM45, MICU1, MITF,
RIOX2, DMAC1, WDR35, PSRC1, XTBD1, GFUS, TNFRSF21, TAFAZZIN, MRPS23, ENTPD7, RNF187, AMBRA1, CXXC5, FYCO1, LGR4, GEMIN6, SERPINH1, SSRP1, GMPR, ZNF37A, CASP8, SNRPA, RBM12, DDX23, LRPAP1,
KPNA5, AGBL5, FKTN, TEX2, TRAK2, LZTR1, ARL6IP5, HIF1AN, SPA17, NME1, PCDHGA11, GUCY1B1, CAV2, RNF26, PIGU, CERK, ZNF700, SKP1, MRFAP1L1, PTGES2, FBF1, TAMM41, EPB41L2, FLOT2, BLMH,
CPVL, RAP1GAP2, PYDC1, HDAC8, KMT2E, COA1, TPGS2, ZC3H7B, PRRT3, PXDN, PTTG1, SAMD9, EDNRA, RSRC1, MRPL39, ADI1, GGH, TPM3, GPATCH4, VPS25, TTC5, PSTPIP2, COMMD7, MCTS1, ZNF32,
ZNF358, EEFSEC, SNX17, NUP205, MLLT6, OAS3, AKR1B10, STRADB, PPIC, NCAM1, EXO5, SLC25A30, PLAT, NCLN, VTI1B, TTC4, NECAP2, PIGO, ASF1A, BCAT2, TMEM98, EFR3A, DAB2, FAM229B, SUMO2,
EML4, CDK5, NME6, P3H4, MAP2K6, SLC35A1, NMT2, ELOVL2, AGFG1, RAPGEF2, TTL, THOP1, SMARCD1, FTSJ1, VANGL1, ARHGAP21, REXO2, HMGA2, PRMT7, MAP7, NDUFC2, ENKD1, SCRIB, TACC3, IGSF9B,
HMGB1, QPCT, DSTYK, SLIT2, TMEM132A, STK33, EFTUD2, SERPINB6, SLC6A4, HMG20B, ZNF91, POLK, SEMA3A, PRMT6, MAN2C1, ZNF30, MRPL48, MDH1, COA7, FURIN, CYP4V2, EIF4G1, IFT54, SFPQ, SUSD5,
BOLA3, MOXD1, INSYN1, PKIG, CYB5R5, FAM78A, COMMD2, TARDBP, PTGR3, ERBB2, NKAP, MANSC1, ANKRD40, EGFLAM, NES, SLC33A2, PYCR3, TMEM168, EFHD2, SMIM30, BAZ2A, RNASEH2C, RALB, HSD17B4, ACSF3,
BIRC5, TARS2, TBC1D13, RPS6KA4, AK1, LACTB, TOP2B, ACTR10, EI24, RBL1, PEX13, AKAP12, ZNF440, INO80C, BEND7, EHD3, CBX1, USP12, FAM111B, SF3B3, ZNF671, COX16, SLITRK5, TRIM21, DGKZ,
CCDC3, USP7, PRPS2, ARL6, FAM217B, ARHGAP17, RERE, SH3D19, RBBP9, TMEM177, WDR11, POGK, ITGB3BP, CA2, BRPF3, COPS7B, RBL2, REPS1, MLF1, MSRB3, GLTP, BMS1, FYTTD1, CDC37, ANAPC5,
METTL26, AGGF1, JRK, SLPI, ARHGEF1, FAAP100, LMNB2, GEMIN5, NEK3, PWWP3A, UBL3, ATPAF1, CLIP1, NKIRAS2, POFUT1, HADHB, CORO6, DPF1, EYA4, CSRP1, SPRED2, NDUFA1, ZNF605, KDM1A, COL4A5,
ZNF445, PRPSAP1, POLR2L, MTMR6, TACO1, S100A11, ZNF629, ARHGAP11A, LMBRD2, KLHL5, MYCL, REEP3, ANO8, NRP1, GORASP1, MYO5A, CHMP6, LAMTOR5, DHRS4, NBAS, TMBIM1, RBM15, IFRD2, MRPS31, SLC9A1,
POMT2, TMEM109, DBN1, AHNAK2, ERAP2, STK36, AARS2, AP1S3, NDUFB3, CLINT1, PEX14, ZDHHC23, MTMR1, PCDHGC3, SDC1, CYB5R1, FAM168A, NHSL3, FZD4, COQ3, NOL6, DENND4B, TRO, SYK, WSCD1,
ARFGEF1, PCBD1, AGRN, THEM6, ERAL1, MAPKAPK3, IGFBPL1, WDR7, TUBGCP3, SLC25A23, ASPM, MRPL54, REEP5, AFAP1, MMACHC, DUSP3, ABRACL, FLOT1, TMOD1, MAGED1, ABHD2, PCDH7, KCNN4, MNAT1, GNB1,
MGA, ZNF704, CCND1, MRPL19, MPZ, SYPL2, TNFRSF11A, NFATC1, ABRAXAS2, ATF5, IFT46, ANKRD46, PIGM, MRTO4, STX3, RAB29, DAAM1, RRP15, CCDC34, ZNF283, BCS1L, NRP2, AAAS, CCNB1, BMPR2,
PRKD3, CHD4, ARL6IP4, GREB1L, SP8, PLAGL2, ZNF24, EIF4EBP2, SNRNP70, EIF4E2, B4GALT7, DDX5, FAN1, MED29, COPS4, ZNF225, COA3, DNAJC10, ENDOD1, GTF2H4, SORD, IPO8, EIF4G2, KCTD12, DEF8

Down-regulated or lower (719):
ETFDH, IGF2R, TFRC, KLHL3, COPG1, KGD4, HASPIN, RPL39, SLC25A4, TTLL11, LIN52, CECR2, MYG1, PODNL1, SNCA, B3GALNT2, CKS1B, CHGA, PSMB5, ADIPOR1, PDXP, FAM24B, ACVR1B, RITA1, MSX1,
SNRPA1, CEBPB, EMD, MAP1B, STAC3, LDLR, GOLGA7, TRIM4, PSPH, CHMP7, RPL12, CNN3, GNA13, FAM221A, DEMA1, CD24, PELO, GUCD1, TMEM97, GOLGA8H, ERP29, EIF3D, ALDH2, ALKBH5, PYCR2,
RPL27A, CLIC4, KICS2, MPST, EIF2S3, RPS21, NCOA7, TNKS, FBXW5, CFAP73, DXO, YRDC, GPR108, ADM2, HMGCS1, KIAA0753, CEP15, TFPT, SLC39A10, ZRANB3, JAG1, TBP, FDFT1, UNC5D, TMEM143,
ZNF850, MRPL52, XPOT, EIF1, DUSP12, CDK16, PCK2, DEPTOR, ENOPH1, IQCB1, THAP3, OSER1, SNRNP25, NDUFA6, INTS10, KLHDC10, PCDHA4, SOCS4, SLC19A2, IRF2BPL, GTPBP6, MRPS15, TNFRSF8, ASS1, HSD17B7,
PITPNA, THOC5, BTF3L4, SBNO1, GAPDH, HAUS2, MAPK8IP2, JDP2, PRDX2, DCAF11, CLPP, LLGL1, KCTD16, SAT2, ZNF584, LOC102724560, CPNE7, C12orf57, BMP2, IFRD1, PHC2, ZFAND2A, RBM23, ZNF875, IRX3,
FAM216A, TMUB2, CERS6, METTL25, APLF, NFE2L1, NBPF12, PLXNA3, POLR3D, RPL41, COQ8B, NCOA3, HOXC11, ADIPOR2, PHB2, EIF4EBP1, TRMO, TINF2, ATF3, GARIN5A, C2CD4A, SYT12, GABARAPL1, RPL26, SOAT2,
SCIN, NEK9, PPP2R2A, MED10, RPS6, KCTD15, LRP11, RNF14, TMEM198, RPS27, TLE1, PNPLA8, IRAK3, ARRB2, UBXN8, SARS1, HERPUD1, SLC7A5, JOSD2, SLC39A14, ADPRS, ZNF296, SACK1G, KCTD9, SERGEF,
ZNF507, RPL37A, SWT1, STMN3, SHMT2, CAMLG, PLD6, NBPF15, EEF1B2, CTDSP2, CHMP4C, ZBTB1, ABHD18, INO80, LRRC61, UBE2Z, TBC1D3L, KAT5, USP5, CEBPG, FBXO17, ZNF558, NAT9, CHPF, CCNB1IP1,
SLC25A3, USF2, HLA-C, U2AF1L4, TMED4, GPANK1, MTHFD2, CLCN6, R3HDM2, PSEN1, RPS9, FCGBP, SCYL3, MINAR1, PGLS, NT5M, AFF2, PEX11A, B4GALT1, UBA52, AKNA, CASD1, RPS6KA5, SHMT1, TMEM18,
GRK4, NIT1, ZNF76, ARL3, BAG1, NCAPH2, ATG4A, ZNF143, ATXN10, BKGD, NHLRC1, NUB1, MRM3, STC1, LYRM1, DDX59, TNFRSF10A, EPPK1, CRAT, FLRT2, ZNF286A, ZNF274, EXD2, CBY1, LONP1,
RPS16, PRADC1, CHGB, ADPGK, RPL13A, TADA3, CEP89, GALR2, MAPK7, RPS19, PEBP1, ABCB6, CD99, MGST1, KLF6, NELFE, FLVCR1, METTL25B, TSTD2, DCAKD, PGBD5, MMUT, ANKMY2, LSM8, POLR1B,
RPS3, EEF2, GDNF, SLC20A1, FAM120C, MON1B, SLC1A4, PSMD9, TYSND1, BTBD2, S100PBP, FAAP24, LRIG3, ZNF335, PHF23, MCRIP2, KLF10, TPT1, NPC2, C6orf136, NFIL3, SCAMP5, LRRC8D, PMEPA1, HS3ST3A1,
LOC112694756, COMT, TRIM11, ARRDC4, UTP4, RNPS1, WDR76, GRID1, BCKDHA, SDC2, RANBP1, TMEM179, CARS1, PRDX5, GLOD4, CARS2, RGS7, TMEM183A, DDIT3, NOP53, PPIL3, ANKRD16, RPS10, SMAD9, C15orf61,
INHBE, FYRD1, SLC1A5, MDH2, RNF41, EEF1D, FCF1, CHTOP, PAQR4, WHR1, MCFD2, IDI1, FLNA, EIF3F, GRPEL2, EIF4A3, TMEM268, SLC3A2, EIF2S3B, NEFL, HINT1, PSMC3IP, ATP5F1B, DCLRE1C, MTHFD1L,
HACD3, SOX7, CTDNEP1, TBL2, PHF21B, CLTRN, RPL35, ESRRA, NOG, DCTN2, WDSUB1, TXNL4B, ATF4, EEF1A1, APEX1, INSC, GEMIN8, ACLY, NKAPD1, KBTBD4, CHST11, RPS4X, PMS2, AKR1B1, SH2B3,
MEX3B, WDR1, CERS1, SOD2, RPL27, TNFRSF10B, CDT1, SYT14, TRIB3, SH3YL1, NSMCE1, EIF5, ARMCX2, SLC25A1, ATF7-NPFF, SLC35D1, ARL2BP, TSR1, SLC38A1, MSX2, PYROXD1, VSIG2, PLTP, GPBP1L1, AP3B2,
RSL24D1, KCTD13, ASNS, TENT5C, SAP30, SDCBP2, TNFRSF6B, DERL2, RHBDD3, NUDT18, RIN3, CRELD2, PSAT1, CAPN1, CCDC174, MYDGF, ADNP2, NEIL2, STK35, KXD1, INSIG1, PAAF1, KAT7, SELENOS, SNAPC5,
PIPOX, NDEL1, EAF1, CCAR2, USP36, CYB5D1, ZC3H8, TNFRSF10D, OARD1, LAMP1, C11orf96, PRRG2, GOLPH3, ACO2, TUFM, CHD3, CRYBA4, GBA1, SLC2A1, LETMD1, QARS1, TTC17, TTLL1, UBE2C, LRRC41,
SDE2, CXorf38, STC2, ANGEL2, HOOK2, BNIP3L, SECISBP2, ATP6V1E1, UFC1, NEFM, DDR2, SPRYD3, LYSMD1, IL17RA, TMEM120A, NELFA, CNRIP1, RAB39B, GMPR2, SCD, VTA1, CHRM4, EARS2, OS9, CALCB,
FAM161B, TSPAN12, RPL18, TMEM101, ADAM15, WDR13, OGG1, HNRNPUL1, KDM6B, AGPAT5, PPY, TOM1, NR4A1, TRMT2A, USP11, KIAA1755, TMEM39A, MUSK, SDC4, TMEM79, FAM20B, MCPH1, SC5D, MDK, ATXN2L,
UBE2QL1, SPAG7, RILPL1, PNMA1, TRIM35, INF2, SNRNP48, OVCA2, NSDHL, TARS1, VPS37A, HAUS4, MSMO1, PIGH, RND3, RPL6, AATF, FAM241B, NAA38, RNASE7, MYBBP1A, BUD31, MIURF, PSMC1, ARB2A,
BEST1, IARS1, COQ4, SEPHS1, RPLP1, MRGBP, GHITM, FDPS, RGMB, RGS16, NABP2, DNAJB9, MVB12A, SMG6, ACVR2B, TRMT10A, SMCR8, LONRF1, SCML1, CITED1, PHGDH, ADAMTS13, TC2N, RABL3, RACK1,
EIF4A1, MANEAL, EIF4B, NKX3-1, RPS2, PLPP6, GSTP1, TCP11L2, BRSK1, KCNK1, MEX3C, ATP6V0A2, MOAP1, EME1, ZBED4, QTMAN, NAXE, GNPNAT1, SNX6, PPP3CC, MYO1D, CHCHD4, FXR2, MYL6B, DCAF4,
GOLT1A, MRPS7, NOCT, TOX4, NAT8, NBPF11, ZC2HC1C, RPLP0, GNAZ, C1QBP, UBXN1, ESS2, EIF2S2, UBB, CDK4, SLC7A11, ZNF444, RNF220, SNAP25, RASSF1, DDTL, AVPI1, FZD1, LTAP1, TSC22D3,
LONRF3, MRPS18B, PARS2, SLC25A6, TP53I13, SMG9, SLC25A29, CCNT1, PFN1, ZNF740, GARS1, BTG1, RBM18, ARG2, CDC45, DVL2, MAF, RPS5, RPL19, TBC1D5, SLC6A1, TIMM29, RPS14, UPF3B, STARD4,
SQLE, VEGFA, OSTN, KDM4A, PIM3, XBP1, CCNG2, RNASEK, NGDN, AKAP17A, PHC1, ELP6, POLDIP3, GLUL, AMN1, CD55, KANSL2, DFFB, GALP, POLE3, ZDBF2, ARHGEF37, RNF103-CHMP3, TIPARP, AKIRIN2,
TIPE1, RYR2, EIF3L, GLE1, SLC7A1, GPT2, SNAP29, CNTN4, EIF5AL1, FKBPL, MTO1, TNNC1, ETS2, MAFG, PSMA6, DBT, ACTG1, SAC3D1, PDP2, NFKBIL1, RAB24, DRAP1, YIPF3, ISCU, MVD,
SENP1, S100A9, ZNF395, SOX9, CLCN2, PITHD1, DDIT4, HHAT, SESN2, TXN2, RFC2, YPEL2, COPS3, DVL1, LMF2, IL6ST, SRD5A1, MYOM2, KATNA1, SLC6A9, AP5S1, BCAT1, RFXANK, EIF1AD, KPNA4,
SVBP, PPP4R3A, KDM7A, DAND5, SLC41A3, KPTN, JOSD1, PLP2, XRCC3, SREBF2, DGUOK, RUNDC3A, FAU, SMIM11, TTC19, TOP3A, RPL8, AACS, FMC1-LUC7L2

Study: GSE158834
